# CEBPA (DataSet_03_047)

Organism: Homo sapiens
Source: KnockTF
Method: differential expression after knockdown or knockout of a transcription factor or cofactor; direction is not given

Most changed genes, in the source's order (500):
AGR3, CAV1, SCUBE2, IFI44L, SAMD9, IFI27, IFI44, FGF13, CMPK2, ERRFI1, HERC5, CRISP3, HMCN1, BST2, KLK11, ABCA12, PSMB8, IFIT1, SYBU, RLN2, CSTA, CDH18, IFIT3, RAMP3, KRT23,
SLC2A10, UBE2E2, PXDN, ARRDC3, ITM2A, DSCR8, DDX60, FAS, UBE2M, COL3A1, NMI, SH3BGRL, NTN4, AGR2, UGDH, MACC1, H3C2, IFT70B, CEACAM6, CDCA7L, TFF3, PLAT, CALCR, PRICKLE2, PSMB9,
PLCB4, CTHRC1, SNAI2, PKIA, ELAPOR1, SHFL, MAP2, GNB4, CAV2, COXFA4L3, BLNK, CA2, UBE2L6, TMEM87B, GPR87, GABRP, TRANK1, PCDHB14, FZD6, SPRR1B, VAV3, GALNT7, H2BC4, FHL1, SLC7A11,
PAPSS2, SULF1, CCDC83, C6orf141, GARS1, PSAT1, COL5A2, CYP1B1, IFIT2, GRHL3, CLIC3, BAX, NFKBIZ, PHGDH, PARP12, MAP3K14, BNIP3L, MUCL1, FPGT, BMP5, APOD, TAF1D, PCDH8, PRSS16, CD36,
VAT1L, SLC16A14, SLC6A9, PIP5K1A, PLCXD3, UPK3A, TNFSF10, MATN3, LAMP3, COL4A5, LOC100190986, EIF4EBP1, BEX2, NRIP1, RDX, GPT2, IFITM1, PLS1, SLIT2, CPE, DHRS3, TMEM123, WIPI1, GPAT3, ZNF251,
CALCOCO1, SP110, GHRH, TRIM16, GMPR, CAPN2, FILIP1L, RTP4, TRPC1, MNS1, HNRNPA1, MEIS1, STRADB, ATF4, EPHA4, EPRS1, HS3ST3A1, MX1, OAS2, DYNLRB2, PPP1R14B, ARMCX2, PRRG1, SOX9, GFRA1,
NOG, TM4SF1, LXN, IL20, ARL15, CLDN5, IGF1R, EDEM3, KLF4, AMIGO2, KCNK12, EFCAB7, STT3A, ZNF571, ADORA2B, ZNF670, CTSH, CXCL14, PKD2, SOX2, CLGN, ASCL1, HEATR4, PKP2, REEP1,
ZNF516, KCNQ1DN, EPN3, RFXAP, XAF1, SELL, TYRP1, MAP4K3, BEX5, HPDL, TLE2, SLITRK6, SMAD1, S100P, RIGI, UGT2B15, SRFBP1, BATF, MAT2A, PYGL, H2BC17, FERMT2, ARNT2, ABCA5, RBM43,
BAK1, CEACAM5, USP18, ASNS, RAP2C, PCK2, STK38L, SNX8, WASF3, ZNF738, CYFIP2, KRT80, ISG15, ATP6V0A4, KCNE4, LYSMD3, CIRSR, PSPH, DLST, COL12A1, HERC6, CDKN2AIP, ZMAT1, PFKM, ATRNL1,
ANXA1, IGFBP6, SCIN, TNFRSF21, OPTN, MEIS2, PRR3, UFSP1, LYN, EML1, COL9A3, IFI6, ETAA1, HEY2, NPY5R, H4C8, PMEPA1, INSIG2, CES1P1, OAS3, KLHL24, CRIM1, COL4A6, ZNF708, NR1D2,
IRF2, SDCBP, GPNMB, CADPS2, LGALS3BP, KRT6A, RSPH1, CD59, PAM16, UPK3B, NBPF4, ZNF184, OTUD6B, CRLF3, SLC45A1, B3GALNT1, GRB14, OAS1, SPATA31G1, PPIL4, PEX12, TIMP2, ERMAP, ALDOC, EPHA7,
IFIT5, SGPP2, STXBP5, CSMD3, SNORA72, MIGA1, ARRDC4, H2BC21, LY6G5C, SULT4A1, MALL, ZNF25, SLC35A5, MEGF6, COBL, RORC, STIP1, FXYD7, ZNF624, WDR76, DYNLT3, SLC25A10, HECTD1, CHUK, SETBP1,
KRTAP4-5, RNF149, CORO2A, CST4, CBS, DPYSL2, GOLGA8A, SYCP2, CLDND2, TNFAIP8, ABLIM1, LINC02901, ETFRF1, KRT20, LIF, WEE1, TMEM150C, NELL2, DNM3, SH2D4A, SNRNP40, ONECUT3, CFAP44, EDAR, GRM4,
LCP1, STC1, S100A9, SLC7A5, CXCL12, ITGAV, TTC39C, TFF1, AOAH, FNBP1L, HLA-A, PARP9, SAT1, DZIP3, SAXO6, TMEM69, NUDT13, CENPV, CCDC191, S100A2, CTSC, SULT2B1, DHFR2, SYT3, MB,
PGR, OR7A10, PHOSPHO2, WDR87, CSRP2, TGFBR2, BBS5, JMY, COL5A1, LOC401052, FKBP10, GLCE, RMST, TM7SF3, TARS1, NIPSNAP3A, PCDH10, PDIK1L, SLC3A2, S100A5, WDR5B, OPHN1, HINT3, AOX1, DHRS7C,
HACE1, KRCC1, OFD1, TMEM45A, INSRR, LOC728819, YPEL3, KLF6, AKR1C3, LOC389765, KLHL15, CCPG1, LSM2, TMEM267, ZNF541, ENPP4, GJB4, MFSD6, HOMER1, SNORA65, CGA, MXI1, SLC16A8, SACS, DNAJC27,
STX12, KIF18A, TBC1D23, TCEAL8, SPA17, SLK, PKIB, PDZD4, FEM1C, CCL26, ID2, FLYWCH2, C21orf91, CEBPA, TXNDC16, SRBD1, GCNT3, PRKY, MAPK13, SDC1, CDK6, CTSO, CHCHD6, GAL, ZNF680,
GTF2I, OSTM1, UTP20, C1D, TARDBP, IFTAP, PUF60, SHMT2, ANKHD1, CCDC28A, PIBF1, MUC1, EFHC1, OR3A3, XIRP1, ATP6V1A, NUPR1, HLA-C, SLPI, CSGALNACT1, CXCL17, HMMR, GAL3ST1, TSHZ3, NEK7,
ZSWIM6, S100A16, PBX3, ZNF678, CLSTN2, FOXA1, HP1BP3, DUSP28, TNFRSF18, NCOA3, ADAMTS4, KIF3A, ZNF84, RDH8, TDRD10, TRIL, HSPB9, TSC22D3, C3orf52, LOC154761, GJA8, UBE2T, FGF17, AHSA1, THOP1,
PRORSD1P, ELOVL7, MUC2, AMT, ULK2, PSMC3, SPMIP2, CALML5, SLC46A3, ZNF268, EVL, CHAC1, DNAJC3, SPOCK1, FAT1, PLK2, AARS1, TG, LBR, PLPP1, ZNF669, AP1S1, TMC1, PLSCR1, PPM1B
